# Epirubicin-2.7 mg/kg in Saline-Rat-Heart-1d

Organism: Rattus norvegicus
Source: Enrichr library DrugMatrix
Set type: genes differentially expressed in rat or human cells and tissues after a compound
Resource: https://ntp.niehs.nih.gov/drugmatrix/

Up-regulated or higher (287):
Ldhb, Mxd4, Cdv3l1, Ube2b, Cltc, Fabp4, Prkar1a, Sox18, Ybx1, Eif4ebp1, Tnfrsf12a, Imp3, Itgb1, Selenop, Nme1, Use1, Tgoln2, Ptp4a3, Osbpl9, Skic8, Tbc1d22b, Mgst1, Tgm2, Hadhb, Rrad,
Emc3, Inhbe, Popdc2, Stmp1, Trim35, Cert1, Trappc13, Npm1, Pdk4, Inpp5a, Rps19, Rad23b, Cxcl11, Luc7l2, Hfe, Nfe2l2, Aifm1, Ppp4r3a, Oxr1, Tsc22d1, Fkbp1a, Psmd11, Eif5, Aldh3a2, Prdx1,
Kcna2, Hrg, Dsp, Fth1, Ywhah, Canx, Serpini2, Hnrnpm, Hmgn3, Nr1d2, Nlgn2, Hmga2, Mdh2, Ldha, Rapgef5, Anp32a, Hprt1, Banf1, Trim63, Enc1, Got2, Pacsin3, Tcp11l2, Mgat3, Gpnmb,
Gsta3, Cyb5a, Myl3, Pdp1, Zbtb7a, Scn1b, Cycs, Resf1, Uqcrc2, Samm50, Hmox1, Sod1, Aldh6a1, Ppp1r3c, Nptxr, Slc25a4, Nit2, Wbp1l, Itgb1bp2, Mgp, Pld2, Lmod2, Rab29, Txlnb, Glul,
Sdcbp, Ddx27, Sec11a, Arf5, Vps51, Lyve1, Laptm4b, Gsta2, Maf1, Igfbp3, Abcb6, Bex3, Bri3, Sult1a1, Gclm, Anp32e, Mfn2, Slain2, Sorbs1, Pole4, Gadd45a, Fhl1, Sumo3, Cav1, Anapc5,
Stat3, Rnf10, Penk, Lamtor2, Wls, Bag3, Sesn1, Hadh, Dync1li2, Tmed2, Fkbp5, Ppm1b, Urgcp, Srsf11, Klhl41, LOC120101643, Ddc, Clic5, Rraga, HIST1H4B, Ehd4, Perp, Pgap6, Gda, Wbp2,
Tsc22d3, Ypel3, Alas1, Usp28, Sgcb, Ephx1, Bola1, Cyp51, Ppp1cc, Usp2, Cavin1, Lamp2, Katnbl1, Ppfibp1, Bckdhb, Cpeb4, Pln, Kdelr1, Nnt, Gpihbp1, Dkk3, Ppp1cb, Psmb3, Alpk3, Cox8b,
Pnpla2, C1qb, Ldhal1, Clic2, Pecr, Slc25a30, Dennd5a, Nit1, Txn1, Klf15, Fxr2, Hspa8, Id1, Nploc4, Glod5, Ece1, Ifngr1, Cd1d1, Grpel1, Clic4, Eif5b-ps1, Serf2, Ccdc47, Acaa2, Fundc1,
Nedd4, Akt2, Park7, Scoc, Acyp1, Dapk1, Rai14, Higd2a, Pabir1, Id3, Mrps5, Bzw2, Psma1, Marchf6, Hspb7, Trim72, Tmem82, Bsg, Nol3, Bcas2, Herpud1, Lmcd1, Cpd, Mmp2, Dstn,
Afg3l2, Dnajc12, Decr1, Acadvl, Mat2b, Scn7a, Capn15, Dusp2, Hipk1, Tcp1, Ugp2, Pbld1, Tsen34, Retreg1, Hsbp1, Ccng1, Clp1, Scn4a, Mapk1, Rpl6, Tns1, Anxa5, Hspb8, Hmgn1, Plekhb2,
Rhoa, Htra1, Gdi2, Rab12, Acad8, Nek7, LOC690109, Asxl1, Rrp7a, Ghdc, Egln3, Ivns1abp, Rhot1, Lamp1, Tceal9, Timp4, Rmnd5a, Sod2, Spag9, Atad1, Nptn, Cd63, Cd36, Ppp2r1b, Pcmtd2,
LOC494529, Rock2, Sparcl1, Pnrc2, Ppp2ca, Adora3, Atp5mc3, Slc6a8, Fmc1, Myh9, Tspan12, Lias

Down-regulated or lower (313):
Qki Tprg1l Tm9sf2 Crat Pcolce Casq2 Dram2 Dus1l Timm17a Flna Pkp2 Psma2 Ndufa3 Rps3a Akt1 Abcb10 Cox7b Ptpa Psma4 Ndufa5 Tpt1 Pde4dip Cisd3 Pklr Naxe
Stard7 Lrrc4b Shank3 Ddit4l Rps8 Hhatl Ube2r2 Cpt1b Eef1b2 Araf Mrps16 R3hdm2 Ssbp2 Icam1 Vdac2 Mrpl27 Acadl Stmn1 Ccdc141 S100a9 Slc7a1 Golga7 Wdr83os Tcf4 Ndufaf8
Zfp36 Ola1 Lrpprc Tnfsf12 Rhoc Atp5f1c Rab3a Txnip Hspe1 Cox5a Gpcpd1 Arl6ip5 Pkig Cfl1 Slc25a3 Klf4 Mrps35 Lgals1 Tmem14c Hdgfl2 Ngdn Uqcc2 Ube2j2 Tmem38a Sparc
Pde6d Ndufb8 Plcg1 Eln Apoo Prdx2 Eef2 Cd74 Egln1 Prpsap2 Ddx6 C13h1orf115 Myadm Klc1 Tbca Prph Ldb3 Itga7 Tpm1 Tmem256 Ucp2 Plec Sub1 Vegfb Ndufb5
Ckm Depp1 Ybx3 Ndufa10l1 Ibsp RGD1565157 Ppp1r18 Adamtsl4 Tcea3 Ehd2 Timm10 Tppp3 Pgam1 Gja1 Wdfy1 Kank1 RT1-Da Napa Hspb6 Col6a3 Bnip2 Tle5 Tfrc Dcxr Rangrf
Dusp3 Oxsr1 Arhgap21 Churc1 Urod Ndufb7 Tubb5 Wdr1 C1qbp Gpc1 Trak1 Mpc1 Loxl1 Rtn2 Il2rg Dhrs11 Rps17 Eef1g Fam98b Dhrs7 Dcn Mrpl45 S100a16 Col5a1 Mlip
Atp5mf Rsad2 Sdhd Cox6a2 Kcnk3 Mrps24 Rpl29 Hk1 Tacr1 Tram1 Rps10 Ndufb11 Efnb3 Nudt3 Pxmp2 Micos10 Plpp3 Ndufb10 Swi5 Fos Acads Ier2 Crym Eif2s2 Tmem126a
Rnf114 Naa60 Cisd1 Slpi Fads3 Atp5mc1 Mylk3 Apeh Kgd4 Agrn Vim Eci3 Serpina3c Txndc15 Psma6 Nme2 Rbpms2 Clpx Pgk1 Psmb9 Mims1 Mkrn1 Vmp1 Col5a3 Cxcl9
Timm23 Ppa1 Tagln2 Atp5f1d Cavin3 Hcfc1r1 Ppp1r9b Csde1 Hrc Sdhb Rpl39 Alas2 Btg2 Rps15 Gpatch8 Pitpnb Actn2 Jup Bpgm Fam162a Pfdn1 Cs Atp5mc2 Gbe1 Rps20
Cbfb Phpt1 Rpl32 Esam Chmp5 Atp1b1 Iqsec2 Ttc28 Pip4p2 Smyd2 Sh3bgr C20h6orf136 Psme1 Fhl2 Mybpc3 Dnajc15 Echdc2 Adam15 Uqcrh Acta1 Hopx Cggbp1 Rbbp7 Htra3 Cox15
Phlda1 Vdac3 Dennd2b Col4a1 Psmb10 Gyg1 Atosb Mmp14 Fitm2 Slc2a4 Guk1 Pla2g5 Psmb7 Ccl5 Rbis Cox19 Tmcc2 Pts Aasdhppt Cidea Ccnd2 Tnni3 Amfr Aqp7 Tyrobp
Puf60 Atp5po Mmp15 Tpbg Pias1 Ntmt1 Rnf7 Popdc1 RGD1561181 Bcap31 Mrpl42 Snx3 Fez2 Dynll1 Wars1 Chchd3 Tubb4b Ndufs2 St3gal6 LOC100910973 Rnpep Mrpl21 Ndufs7 Cdc42bpb Tsc22d4
Dst Rpsa Rpl10 Rnase4 Tfam Cxxc5 Mfge8 Macrod1 Ndufv2 Tuba1b Son Zfp330 Mrpl28
